Organism: Rattus norvegicus
Source: Enrichr library DrugMatrix
Set type: genes differentially expressed in rat or human cells and tissues after a compound
Resource: https://ntp.niehs.nih.gov/drugmatrix/

Up-regulated or higher (292):
Septin4, Odc1, Gc, Ccn2, Pgap6, Slc3a1, Rapgef5, Me1, Ca2, Gstm1, Slc38a3, G3bp2, Rnf5, Psat1, Spp1, Acadm, Hadh, Tsku, Tnfrsf12a, Pttg1ip, Cdkn1a, Fkbp5, Rnps1, Ermp1, Wdr1,
Spcs3, Atp5f1a, Ndrg1, Fmo1, Eps8, Pecr, Gstp1, Crem, Thada, Slc22a12, LOC120101643, Sc5d, Ctsd, Pdk4, Lyplal1, Minpp1, Ppp2cb, Ppm1b, Fam120a, Vps51, Klf9, Popdc2, Klf15, Dstn, Pnrc1,
Etnk1, Tprg1l, Srrm2, Plekhb2, Apoa1, Nptxr, Ptcd3, Hopx, Ppfibp1, Atp6v1h, Per1, Ctsl, Slc66a2, Cd63, Rad23b, Hnmt, Chd1l, Churc1, Rtl8a, Slc4a4, Ndfip1, Cldnd1, Vmp1, Ube2b, Gclm,
Arl2bp, Mif, Slc3a2, Ctss, Gsta2, Ggh, Hacl1, Akr7a3, Pxmp4, Cpq, Perp, Ftcd, Itprid2, Wls, Pmpca, Ppp2r1b, Atp2b1, Abhd17c, Kcna2, Decr1, Mgst1, Slc25a3, Ppp2ca, Tln2, Srsf5,
Adh1c, Rmdn3, S100b, Pabir1, H1f0, Akap12, Dab2ip, Ednrb, Rpl10, C1qc, Abtb2, Tmem252, Tspan3, Pex11a, Mmp2, Psmd2, Anxa1, Epcam, Usp2, Selenop, Npm1, Ccni, Slco1a1, Gadd45a, Tmbim6,
LOC494529, Slco4a1, Cyp1a1, Nupr1, Msmo1, Ip6k2, Itm2c, Tsc22d3, Lhpp, Ethe1, Immt, Akr1b1, Smad5, Gpha2, Emc3, Dusp7, Herpud1, Acss2, Glod5, Rbm8a, Rps8, Plat, Sypl1, Aldh3a2, C1qb,
Spsb1, Muc17, Zfp598, Hadhb, Btbd2, Impact, Ppp1cb, Cdc50a, Uso1, Hrk, Tob2, Tacr1, Ldha, G6pc1, Cnn3, Zfp36, Slk, Itgb1, Dazap1, Glyatl2, Csrp1, Cblb, Slc38a2, Tmed2, Anxa5,
Cth, Ctla2a, Cryab, Slc25a10, Hrg, Ctsf, Lrrfip1, Etf1, Myh9, Zc3h15-ps3, Cpeb4, Rin2, Atp1b3, Dync1i2, Pnpla2, Zfand6, Tm9sf1, Rab17, Sesn1, C10h5orf15, Dmgdh, Hnrnpa1, Tpm4, Slc37a4, Mrps35,
Slc25a33, Acsl4, Arhgap27, Acta2, Upb1, Gclc, Dusp2, Cp, Atp5mc3, Ak4, Snx5, Canx, Gnai3, Ghdc, Adora3, Glul, Mapk6, Psma6, Baat, Txnip, Nedd4l, Stat3, Atp6ap2, Hp, Vamp2,
Ammecr1l, Resf1, Cldn3, Alb, Bzw1, Depp1, UGT1A6, Tgm2, Mrps5, Hspa5, Olr1, Mgp, Slc27a2, Tsen34, Grem1, Umod, Slc49a4, Clcnka, Rnpep, Cdh1, Egf, Smad4, Clta, Slc7a12, Ubl3,
Tsc22d1, Ehhadh, Fhl1, Use1, Auh, Cxcl10, Ppcs, Nherf1, Ctsh, Xylb, P4hb, Rraga, Chpt1, Epb41l5, S100a4, Pmvk, Cyp2e1, Sap30bp, Pbld1, Slc25a25, Zfp354a, Cldn7, Atad1, Rrp7a, Csad,
Derl1, Macroh2a1, Cisd1, Ifngr1, Rab11b, Inhbe, Slc7a7, Sccpdh, Myo9a, Hnrnpk, Eif5, Ppfia4, Psmd4, Pck1, Tsc22d4, Ugp2, Uqcrc2

Down-regulated or lower (308):
Aadat, Abhd14b, Acsm2, Acy1, Adamts1, Agxt2, Ak3, Akr1a1, Aldh6a1, Amfr, Ankrd10, Anpep, Apoe, Arf4, Atp1b1, Atp5f1c, Atp5f1d, Atp5mc1, Atp5mf, Atp5pb, Atp5po, Atp6v0b, Atp6v0e2, Atp6v1c1, Babam2,
Banf1, Baz1b, Bdh2, Bend5, Bkgd, Bola3, Bri3, Bsg, Calm3, Calml4, Camk2n1, Cbs, Cbx6, Ccdc126, Cela1, Chchd3, Chmp5, Cisd3, Cln6, Cltrn, Cmbl, Cmpk1, Cndp1, Coa5, Cog3,
Col4a5, Col6a3, Comt, Coprs, Cops9, Copz1, Cox5a, Cox7a2l, Cox7b, Crocc, Crtap, Csde1, Cstb, Ctdsp1, Cuta, Cx3cl1, Cxcl12, Cxxc5, Cyb5a, Cycs, Dao, Dcxr, Ddc, Defb1, Dio1,
Dmac1, Dnaaf9, Dnajc15, Dpp4, Dram2, Dynll1, Enpep, Ephx2, Erp29, Esd, Fahd1, Fahd2a, Fbln5, Fbp1, Fh, Flna, Fmc1, Fn3k, Folr1, Fos, Fth1, Fuom, Fxyd2, G0s2, Gabarap,
Galnt11, Gchfr, Gdi2, Glb1, Glmp, Gpx3, Grhpr, Grn, Grpel1, Gsta3, Gstt3, Hand1, Hao2, Hexa, Hmga2, Hsbp1, Hsd11b2, Hspa8, Hspe1, Id3, Igfbp5, Igsf11, Inmt, Irf2bpl, Jade1,
Kank1, Kctd6, Khk, Kifc1, Klc4, Kmt2b, Krt7, Lactb2, Lamtor1, Lamtor4, Ldhb, LOC100125365, LOC103690178, LOC302085, LOC685548, LOC690109, Lrp2, Ltbp4, Luc7l2, Maf, Marcks, Mavs, Mbd3, Mcee, Mcrip2,
Mdh2, Mecom, Med25, Mesd, Mgat3, Mgat4b, Micos10, Mpc1, Mpst, Mrpl15, Mrpl16, Mrpl41, Mrpl42, Mrpl53, Mrps12, Mrps25, Msrb1, Mtarc2, Nat8f3, Ncbp1, Ndufa3, Ndufa5, Ndufb10, Ndufb5, Ndufb7,
Ndufb8, Ndufs2, Ndufv2, Nedd4, Nedd8, Nid2, Nipsnap1, Nit2, Nlgn2, Nme2, Nr2f2, Nrep, Nudt16l1, Nudt7, Osgin1, Pacc1, Pah, Palm2akap2, Papss1, Park7, Parp16, Pccb, Pcolce, Pdzk1ip1, Pfdn1,
Pfdn5, Pkig, Plac8, Plpbp, Ppa1, Ppp1cc, Prc1, Prdx1, Prelid1, Prmt2ip, Prodh2, Prph, Psmb3, Psmb7, Psph, PTHR1, Pts, Rabl6, Ran, Rbbp7, Rbis, Rbp1, Rbpms2, Retsat, RGD1561181,
Rhoc, Rida, Rnaset2, Rpl10a, Rpl12, Rpl23, Rpl29, Rpl32, Rpl39, Rpl6, Rps11, Rps15, Rps17, Rps19, Rps3a, Rps6, Rpsa, Rufy3, Samm50, Sat2, Scnm1, Sdcbp, Sdhb, Selenof, Sephs2,
Sert1, Sf3b2, Sft2d1, Skap2, Slc16a1, Slc22a1, Slc22a18, Slc22a2, Slc25a30, Slc25a52, Slc44a4, Smagp, Snrpb, Snx6, Sod1, Sostdc1, Sparc, Spats2, Spp2, Sptbn1, Stmn1, Stmp1, Tagln, Tagln2, Tardbp,
Tbca, Tceal9, Tff3, Tfrc, Thap4, Thnsl2, Timm10, Timm21, Tmed7, Tmem126a, Tmem14c, Tmem204, Tmem205, Tmem256, Tmem51, Tmem97, Tmlhe, Tmpo, Tpcn1, Tpt1, Trim35, Tubb4b, Tubb5, Txn1, Ubqln4,
Uqcrh, Vdac2, Vps29, Washc3, Wfdc2, Ybx1, Zfp36l1, Zfp36l2

Gene list: Pravastatin-1200 mg/kg in Corn Oil-Rat-Kidney-3d
